Organism: Homo sapiens
Source: Harmonizome dataset NIBR DRUG-seq U2OS MoA Box Gene Expression Profiles
Set type: drug perturbation
Association: gene-drug perturbation associations by differential expression of gene following drug perturbation
Measurement: gene expression by RNA-seq

Increased expression (2):
SKP1, MYL6

Gene set: BF-54-GX35_0.1uM
Dose=0.1uM (Novartis)
